# Peretinoin_Hs 766T

Organism: Homo sapiens
Source: Harmonizome dataset Tahoe Therapeutics Tahoe 100M Perturbation Atlas
Set type: drug perturbation
Association: gene-drug perturbation associations by differential expression of gene following drug perturbation
Measurement: gene expression by RNA-seq

Peretinoin perturbation in Hs 766T cell line (Tahoe Therapeutics)

Increased expression (100):
- FLNB (filamin B)
- TRIO (trio Rho guanine nucleotide exchange factor)
- MYH9 (myosin heavy chain 9)
- TMSB10 (thymosin beta 10)
- BCL2L1 (BCL2 like 1)
- PLEC (plectin)
- PLAT (plasminogen activator, tissue type)
- PODXL (podocalyxin like)
- GAPDH (glyceraldehyde-3-phosphate dehydrogenase)
- DOCK5 (dedicator of cytokinesis 5)
- MT2A (metallothionein 2A)
- CLU (clusterin)
- KRT17 (keratin 17)
- ITGA2 (integrin subunit alpha 2)
- FOXO1 (forkhead box O1)
- GPRC5A (G protein-coupled receptor class C group 5 member A)
- H1-0 (H1.0 linker histone)
- ANLN (anillin, actin binding protein)
- ARHGAP29 (Rho GTPase activating protein 29)
- ENO1 (enolase 1)
- PHLDB2 (pleckstrin homology like domain family B member 2)
- AHNAK (AHNAK nucleoprotein)
- LAMC1 (laminin subunit gamma 1)
- MYO10 (myosin X)
- EPHA2 (EPH receptor A2)
- LAMC2 (laminin subunit gamma 2)
- MSN (moesin)
- APP (amyloid beta precursor protein)
- SULF1 (sulfatase 1)
- MACF1 (microtubule actin crosslinking factor 1)
- OSBPL3 (oxysterol binding protein like 3)
- CRIM1 (cysteine rich transmembrane BMP regulator 1)
- ALDH3A1 (aldehyde dehydrogenase 3 family member A1)
- SMAD3 (SMAD family member 3)
- ASPH (aspartate beta-hydroxylase)
- TPX2 (TPX2 microtubule nucleation factor)
- ANKRD33B (ankyrin repeat domain 33B)
- APLP2 (amyloid beta precursor like protein 2)
- CUL4B (cullin 4B)
- TOP2A (DNA topoisomerase II alpha)
- DST (dystonin)
- FLNA (filamin A)
- ASAP2 (ArfGAP with SH3 domain, ankyrin repeat and PH domain 2)
- MBNL1 (muscleblind like splicing regulator 1)
- ARL6IP1 (ARL6 interacting reticulophagy regulator 1)
- HSD17B2 (hydroxysteroid 17-beta dehydrogenase 2)
- MKI67 (marker of proliferation Ki-67)
- NRG1 (neuregulin 1)
- ITGA6 (integrin subunit alpha 6)
- PLK2 (polo like kinase 2)
- CMIP (c-Maf inducing protein)
- KRT6A (keratin 6A)
- ITGBL1 (integrin subunit beta like 1)
- RPL11 (ribosomal protein L11)
- RPLP2 (ribosomal protein lateral stalk subunit P2)
- S100A10 (S100 calcium binding protein A10)
- NEK7 (NIMA related kinase 7)
- HNRNPH1 (heterogeneous nuclear ribonucleoprotein H1)
- TNFRSF10D (TNF receptor superfamily member 10d)
- ITGB1 (integrin subunit beta 1)
- SLC6A6 (solute carrier family 6 member 6)
- MPRIP (myosin phosphatase Rho interacting protein)
- TXNRD1 (thioredoxin reductase 1)
- TGM2 (transglutaminase 2)
- TMSB4X (thymosin beta 4 X-linked)
- DDAH1 (dimethylarginine dimethylaminohydrolase 1)
- MYOF (myoferlin)
- TNS4 (tensin 4)
- CD59 (CD59 molecule (CD59 blood group))
- EFHD2 (EF-hand domain family member D2)
- CAVIN1 (caveolae associated protein 1)
- LPAR1 (lysophosphatidic acid receptor 1)
- LNPEP (leucyl and cystinyl aminopeptidase)
- RPS19 (ribosomal protein S19)
- PTPN13 (protein tyrosine phosphatase non-receptor type 13)
- ACTN1 (actinin alpha 1)
- EEF2 (eukaryotic translation elongation factor 2)
- RASAL2 (RAS protein activator like 2)
- RPL3 (ribosomal protein L3)
- RPS21 (ribosomal protein S21)
- CPNE1 (copine 1)
- ETS1 (ETS proto-oncogene 1, transcription factor)
- ANXA2 (annexin A2)
- TNIP1 (TNFAIP3 interacting protein 1)
- FUT8 (fucosyltransferase 8)
- RPS3 (ribosomal protein S3)
- IFITM3 (interferon induced transmembrane protein 3)
- SLCO4A1 (solute carrier organic anion transporter family member 4A1)
- AFAP1 (actin filament associated protein 1)
- KRT8 (keratin 8)
- PTPRF (protein tyrosine phosphatase receptor type F)
- PRELID2 (PRELI domain containing 2)
- RPL35 (ribosomal protein L35)
- DCBLD2 (discoidin, CUB and LCCL domain containing 2)
- YWHAB (tyrosine 3-monooxygenase/tryptophan 5-monooxygenase activation protein beta)
- SYNJ2 (synaptojanin 2)
- SMURF2 (SMAD specific E3 ubiquitin protein ligase 2)
- NR3C1 (nuclear receptor subfamily 3 group C member 1)
- FN1 (fibronectin 1)
- POLR2A (RNA polymerase II subunit A)

Decreased expression (100):
TIMP3, MTSS1, IL1RAPL1, LMO7, PDE4D, RAI14, ABI3BP, FTH1, CD55, MEF2A, ESYT2, NFATC2, IGF2, ZC3HAV1, GRB10, ALCAM, DDX60L, RIGI, WARS1, MBNL2, LRRFIP1, IFI44L, HERC4, ANXA1, ERO1A,
GOLGB1, N4BP2L2, ZCCHC7, CALB1, DDX60, LAMA5, SCD, SPINK5, SULF2, FNDC3A, IARS1, HMGA1, HSPA5, IFIT2, CDK13, PLS3, GBE1, IFIT3, FNIP1, ANKIB1, RABGAP1L, PPARG, EIF2AK2, TAX1BP1, NDRG1,
HSPA9, KCNMA1, ZSWIM6, RPS6KA3, CSTB, RPS6KA5, RFX2, IFI44, COL17A1, DOK5, ATF4, KCTD12, JMJD1C, RAB7A, CD44, FBXO11, INTS6, HSP90AA1, KIF16B, DIAPH1, CNTNAP3, CANX, NAV2, SMURF1, P4HA1,
VEGFA, CELSR1, AKAP9, ARIH1, RAB10, ZNF395, ZMYND8, GNB1, TRIM56, DNAJC3, LRP1B, SAMD9, PARP14, DYNC2I1, MX1, WDFY2, SPIRE1, ABCA1, SP100, SQLE, RBM39, SLC5A3, SQSTM1, EGLN3, HSPG2
